Gene set: asthma DOID-2841 human GSE31773 sample 713
Species: Homo sapiens
Database: Enrichr library Disease Perturbations from GEO
Study: GSE31773
Set type: genes differentially expressed in disease samples or models against controls
Resource: http://www.ncbi.nlm.nih.gov/geo/

Up-regulated or higher (305):
ABCA6, ACKR4, ACSL1, ACTA1, ACTC1, ACTMAP, ACVR1, ACVR2A, ADAM1A, ADGRD1, ADIRF, ADM, AFAP1, AHNAK2, AKAP12, ALAS1, ALCAM, ALDH1A1, ANKRD1, ANLN, ANTKMT, ANXA3, ANXA4, ANXA5, APOBEC3B,
APTR, ARMCX1, ASB5, BASP1, BEX3, BMPR1A, BPI, BST1, C12orf75, C1R, CAMP, CAP2, CAV1, CAV2, CAVIN3, CAVIN4, CBR3, CCDC80, CCL2, CCN2, CCN5, CCND1, CD24, CD63, CEACAM6,
CEACAM8, CFD, CFHR1, CFL2, CHI3L1, CIPC, CKM, CLC, CLEC3B, CNRIP1, COL16A1, COL1A1, COL3A1, COL6A3, COMP, COX7A1, CPE, CPSF3, CRIM1, CRISP3, CRLF1, CSTA, CTSA, CXCL12, CYBRD1,
CYFIP1, CYP1B1, CYP20A1, CYSTM1, DCLK1, DEFA3, DEFA4, DEPDC7, DKK1, DLGAP5, DMBX1, DONSON, EFEMP1, EFEMP2, ELANE, ELMOD1, ENDOG, ENO2, EOGT, EPS8, EVA1C, FADS3, FAM177A1, FBN1, FCN1,
FERMT2, FHL1, FOLR3, FRMD6, GADD45A, GCA, GJA1, GMCL2, GPAT3, GREM1, GRN, GSDME, GSE1, GTF2H3, H1-0, HAS2, HAUS6, HOXA9, HP, ID1, IGFBP3, IGFBP5, IGFBP6, IKBIP, IL17B,
IRX3, ITGA7, JUN, KEAP1, KIF11, KLF5, KLHL21, KLHL41, LAMB1, LCN2, LINC00536, LINC00968, LOC100134317, LOC100505656, LOC100506922, LOC100507455, LOC100509683, LOC100510093, LOC338620, LOXL1, LRIG3, LRP11, LRRN1, LTF, LUM,
MAFF, MAMDC2, MAP3K5, MAP3K7CL, MASTL, MFAP5, MGAM, MGMT, MICU3, MIR100HG, MMP8, MMP9, MNDA, MPO, MRLN, MS4A3, MYH3, MYH6, MYH8, MYL1, MYL11, MYL2, MYL6B, MYL9, NEDD4,
NEFL, NES, NEXN, NKIRAS1, NNMT, NPDC1, NQO2, NR1D2, NR2F2, NT5E, NTN4, NXN, OLFM4, ORM1, ORM2, OSR2, PAK1IP1, PALLD, PAM, PCOLCE, PCOLCE2, PCYOX1, PDGFC, PELI2, PF4V1,
PFN2, PITX2, PLAT, PLBD1, PLOD1, PLP2, PLPP1, PLPP3, PMS2P9, PPIC, PPP1R14A, PRC1, PRCC, PRG4, PROCR, PRR34-AS1, PRRT2, PTGER2, PTX3, PUS7, PYGL, RAB13, RAB31, RANBP9, RAPSN,
RCAN2, RCN1, RETN, RNASE2, RNASE3, RPGR, RPL39L, RUNDC3B, S100A12, S100A8, S100A9, S100P, SCG2, SCGB3A1, SCRG1, SDC4, SELENOM, SEPTIN10, SERPINE2, SERPING1, SFRP4, SGCA, SGCE, SHISA2, SLC16A4,
SLC25A43, SLC2A10, SLC75A1, SMAD5, SNHG3, SOCS5, SOX8, SPARC, SPOCK1, SRM, SRPX, STIMATE, STMN2, SYNC, SYT11, TAGLN, TCEAL3, TCEAL9, TCN1, THBS2, TIMP1, TIMP2, TMEM200A, TMEM45A, TMEM47,
TNNC1, TNNC2, TNNI1, TNNT1, TOGARAM1, TRIM55, TRUB2, TTC7B, TUBB6, TWIST1, UAP1, UBE2S, UGCG, UGDH, UTP20, VCAM1, VEGFC, VGLL3, WIF1, YPEL4, ZBTB8A, ZNF195, ZNF204P, ZNF268, ZNF367,
ZNF542P, ZNF658, ZNF667-AS1, ZNF83, ZNF880

Down-regulated or lower (294):
ACVR2B-AS1, ADAM21P1, ADIPOQ, AMY2B, ANKRD20A2P, ANKRD20A3P, ANKRD20A5P, APOBEC4, AQP8, ARHGDIB, ARRDC3, ASIC5, ATP6V0D2, BCDIN3D, BCL11B, BIN2, BOLL, BPIFB2, BRINP2, C16orf54, CALHM3, CAMK4, CARD16, CASC23, CCNT2-AS1,
CCR7, CD1B, CD1C, CD27, CD3D, CD40LG, CD48, CD52, CD53, CD93, CDH3, CDYL2, CELF2-AS1, CHODL, CLDN17, CLEC10A, CLEC4E, CORO1A, CPVL, CSN1S1, CT45A1, CTNNA2, CX3CR1, CXCR4, CXCR6,
CYP1A2, DAB1, DEFB106A, DENND2D, DLEU7-AS1, DNAJC5G, DPY19L2P4, EGFL6, EPPIN, ERAP2, EVI2B, EWSAT1, FAM27D1, FAM66D, FBXO15, FGFBP2, FKSG49, FLJ41455, FRG1BP, GAGE1, GAN, GIMAP1, GIMAP2, GIMAP4, GIMAP7,
GINS1, GKN2, GLDN, GMFG, GNLY, GOLGA6A, GPA33, GPR18, GZMB, GZMH, H2AC6, HBA1, HBB, HBG2, HCG22, HCLS1, HEPACAM2, HLA-DPA1, HLA-DQA1, HLA-DRA, HLA-DRB1, HLA-DRB4, HLA-DRB5, HLA-DRB6, HTN1,
IFNA14, IFNA17, IFNA7, IFNB1, IGHV7-81, IL7R, IQCF1, IQUB, ISOC1, ITM2A, JCHAIN, KCNH7, KDM5D, KIAA1614-AS1, KLRB1, KLRD1, KLRK1, KRT2, KRT24, KRTAP4-1, KRTAP4-6, KRTAP9-4, LAPTM5, LCE1E, LCK,
LCT, LGALS2, LGI2, LINC00265, LINC00315, LINC00400, LINC00408, LINC00523, LINC00540, LINC00556, LINC00612, LINC00622, LINC00664, LINC00668, LINC00879, LINC01148, LINC01181, LINC01187, LINC01215, LINC01347, LINC02873, LINC02899, LOC100132005, LOC100133583, LOC100287497,
LOC100287628, LOC100288069, LOC100288693, LOC100289026, LOC100505956, LOC100506051, LOC100506238, LOC100506288, LOC100506480, LOC100506497, LOC100507009, LOC100507140, LOC100507277, LOC100507391, LOC100507397, LOC100509302, LOC100996286, LOC101927650, LOC101927769, LOC101927815, LOC101927884, LOC101927990, LOC101928401, LOC101928505, LOC101928718,
LOC101928778, LOC101928940, LOC101929268, LOC101929550, LOC101929741, LOC157503, LOC158960, LOC221946, LOC283887, LOC284244, LOC284395, LOC284939, LOC340340, LOC441179, LOC642776, LOC644450, LOC652493, LOC728099, LOC729173, LRRC37BP1, LRRN3, LY75, LY86, MAGEA3, MATCAP2,
MEFV, MIR503, MPEG1, MPV17L, MS4A5, MT-CO3, MT-ND6, MYOCD, MYOM2, NAA11, NEGR1-IT1, NELL2, NHLH1, NKG7, NLRC3, NLRP1, NMUR2, NOG, NUAK2, NUTM2A-AS1, OPHN1, OR2C1, OR4F29, OR51B4, OR51E1,
OR5P3, OR7D2, OXNAD1, PCDHGB6, PCOLCE-AS1, PHOX2B, PLAC8, PLEK2, POLR1G, POMK, POTEM, POU4F2, PPBP, PRAMEF1, PRICKLE2-AS3, PRINS, PRKG1-AS1, PTPRC, RAMP3, RASGEF1B, RASGRP1, RBM6, RFPL2, RFPL3, RHPN1-AS1,
RNASE6, RNF133, RPL23AP82, RPRM, RPS4Y1, RTL9, RUBCNL, SATB1, SELL, SH3GL3, SIGLEC17P, SIT1, SLC35D4, SLC6A16, SLC7A13, SMG1P1, SMG1P2, SOWAHA, SPDYE1, SSX4, SYT2, TCTN2, THEMIS, TINAGL1, TMC1,
TMEM132C, TP53TG3B, TPTE2P2, TRAC, TRAT1, TRBC1, TRBV7-8, TRIM48, VEGFD, VN1R3, ZBED2, ZNF445, ZNF490, ZNF491, ZNF528, ZNF583, ZNF619, ZNF816, ZNF835
